Isogedunin
Homo sapiens, Enrichr library LINCS L1000 Chem Pert Consensus Sigs

Set type: genes differentially expressed after treatment with a drug or compound
Resource: https://maayanlab.cloud/sigcom-lincs/#/Download

Up-regulated or higher (244):
ABCA8, ACAA2, ADA2, ADAM10, ADD3, ADH1C, ADIRF, AGPS, AGTR1, AHSP, AKR1C3, ALAS2, ALCAM, ALDH1A1, ALDH5A1, ANG, ANGPT1, ANPEP, APOA2, APOC1, APOH, B3GNT2, BEX1, BHLHE41, BID,
BPI, C3, CA2, CCL20, CD40, CD52, CDC20, CDH6, CEACAM8, CES1, CFB, CHI3L1, CHMP4A, CKS2, CLC, CLDN10, CLIC5, CLU, CP, CPM, CPOX, CRIP2, CRK, CSTA, CTSS,
CXCL10, CXCL13, CXCL9, CYP4B1, DDRGK1, DEFA4, DEFB1, DHRS2, DNAJA3, DOCK4, DUSP1, EFEMP2, EIF2S3, EIF4G1, EIF5, EIF5A, ELANE, ELL2, EML4, ENG, EPB42, ETS2, FABP4, FABP5, FAM107A,
FAM171A1, FASTKD5, FGA, FGFR2, FGG, FGL1, FKBP5, FPR1, FTH1, G3BP1, GCLM, GGH, GINS1, GMFG, GNAI1, GOLT1B, GPX1, GPX2, GTF3A, HAT1, HBB, HBD, HLF, HOPX, HP,
HSD11B1, ICAM2, IFNGR1, IKZF1, IL6ST, ITGA6, IVNS1ABP, JADE3, JCHAIN, JUP, KLK6, KRT18, LAPTM5, LCN2, LMO2, LPAR1, LRRC17, LTF, LXN, LYZ, MAGEA12, MAGEA3, MAGEA6, MAGT1, MANSC1,
MAP7, ME2, MFSD6, MNDA, MPO, MPP1, MS4A1, MS4A3, MSLN, MSR1, MT1G, MT1H, MT1M, MT1X, MTERF3, MUC16, NNMT, NOP56, NPY, NTS, ODC1, OLR1, ORM1, PADI2, PCNA,
PCSK6, PDGFA, PDGFC, PDIA3, PEA15, PERP, PHACTR4, PIP, PLCB4, POLE2, PON2, PPOX, PRDX6, PRKCB, PRPF4, PRTN3, PSMD2, PSMF1, PTX3, RAB13, RAB20, RAB40B, RAPGEF5, RARRES1, RBM3,
RCN2, RGCC, RGS2, RGS4, RIN2, RNASET2, RNF111, RPIA, RPS6KA2, RRS1, S100A12, S100A8, S100A9, SCARB2, SCNN1A, SDC4, SELENBP1, SERPINA1, SERPINI1, SESN1, SGK1, SIK1, SLC14A1, SLC15A2, SLC16A1,
SLC22A4, SLC35A2, SLC35E3, SLC35G2, SLC38A2, SLC44A4, SLPI, SNRPB, SORL1, SPARC, SRGN, STEAP1, STEAP3, STXBP6, TACSTD2, TBXA2R, TCF4, TCIM, TCTA, TEK, TFPI, TFRC, TGFBR2, TGM2, TIMM17B,
TM4SF1, TMEM230, TMEM50B, TMT1A, TOB1, TPGS2, TRAM1, TRHDE, TRMT61B, TSC22D1, TSPAN8, UCHL1, UGT2B28, UTRN, UXS1, UXT, VEGFD, XK, ZNF665

Down-regulated or lower (245):
CBS, CTSK, SPARCL1, PAK1, IFITM2, DDX60, MATN2, PHKA1, ENO2, CAPN2, GAS1, GNG12, GRB14, PTGIS, MRPS2, EMP1, NRCAM, EEIG1, GABBR1, HCFC1R1, SCN3A, IQCE, ASCL1, GSTM3, DST,
ESR1, THBS4, ISLR, C1R, ARMCX1, ADCY1, PYCARD, HERC5, FGFBP1, MMP3, CSDE1, CAP2, SAMD4A, TFF3, OLFML2B, COL11A1, MED1, CRISPLD2, KRAS, TFF2, TPD52L1, SCUBE2, TENM3, EFNB2, CSRP2,
COL15A1, SPOCK1, TNC, ASPN, GALC, FERMT2, PPP3CB, NCOR2, SLC24A3, GAA, SPEN, MMP12, REV3L, ZBTB18, DMD, BMP7, COMP, CYP1B1, SALL2, CCNG2, USP47, RTN2, MYO6, ISG15, IFI44,
RAB38, MX1, HSPA2, SRPX, FGF9, SEC16A, ZIC1, ALDH1A3, MCTP1, SULF1, CRABP2, CCN3, PDLIM7, EVL, SMYD3, GEM, ATXN1, KLF4, MED13, GKN1, ADAMTS3, BTG1, PMEPA1, C1QTNF3, NEFM,
CDK5RAP3, EPB41L3, HOXC6, UPP1, IGFBP5, MPPED2, TCF7L1, STK26, INHBB, PEG3, MIA, FZD2, COLEC12, OSR2, GRIA2, FUT9, GPR88, AMIGO2, CHAC1, COL9A2, TFF1, SPINK1, THBS3, SCD, FBLN2,
IFITM3, COL2A1, AMOTL2, SPINT2, PLEKHA5, EGR3, CNR1, DMPK, ANGPTL2, MRPS16, TULP3, DES, NR2F2, POSTN, LPP, FBLN1, TFAP2C, RNH1, MGLL, SORBS1, CLTB, PDGFRL, IGFBP4, UBL3, GFRA1,
MBP, IRS1, MFAP5, BRD4, MFAP2, HOXB6, CLEC2B, HLA-B, PCP4, GLO1, PTGER3, COL9A3, PLEKHB1, PFKM, GATA3, MYOF, THBS2, NUPR1, CRY1, CITED1, IGSF3, CHFR, FLNA, FBXO11, CNN1,
FBP1, PDLIM5, HOMER1, TRAF5, HOOK2, LPCAT1, SFRP4, CLTC, TRPS1, TNNT1, GOLGA8A, LTBP4, INSIG1, TAC1, FMOD, TYRP1, GLS, PCSK1N, NOTCH1, ZC3H11A, PGAM1, IFI6, LOXL2, NOP53, RPS6KA5,
MGP, ACKR3, GREB1, PDLIM3, RFC5, AMDHD2, TIAM1, TUBB2B, ASS1, CBX6, GALNT10, DPT, ACTG2, GULP1, TPBG, NAV2, ABAT, CDC25B, PSMD6, ALDH1A2, SULT1C2, AEBP1, PER3, RAB11FIP1, SMTN,
ZSWIM8, IFITM1, RABAC1, IL17RB, PALLD, COL21A1, TNFRSF21, STAG2, IFI44L, GPNMB, MLANA, HIP1R, SPATS2L, IFIT1, ANK2, CAPN6, SLIT2, MLPH, BPHL, RAB25
